Experiment: STAT1 KO MOUSE GSE33057 CREEDSID GENE 1529 DOWN
Species: Mus musculus (genes given as human orthologs)
Database: ChEA3 benchmark signatures
Content: genes that go down after a single transcription factor is knocked out, knocked down or overexpressed (GEO study)

Genes (259):
PGM2, CORT, CCN2, SCN1B, PER1, CLCA3P, RGS7, ACTN2, MLIP, PRPF8, UBE2QL1, GRIN1, ATF3, ACTB, FAAH, GSTM1, HOPX, PCSK9, RRP7A, EGR4, CACNA1G, DDR2, LRRC73, ICAM5, GDPD2,
SLC25A22, GPR6, GATM, SYT5, ALKAL2, CPNE7, ADAM11, NOMO1, HSPB3, NR4A1, SIK1, PDYN, PSAP, CDH6, DLG4, ADCY3, STXBP2, SLCO1C1, TSKU, ARC, HPCAL4, SLC16A14, SPAG4, CCN1, ENTREP2,
WIF1, RGS11, CLCN7, SIDT1, ADCYAP1, HIP1R, OPN3, FADS1, NECAB1, PLCD3, LTK, SLC7A8, POPDC1, INHBA, SPSB3, FAM174B, APBA1, PALM2AKAP2, IFFO2, MEG3, PEG10, KLF9, BMP3, PPP1R15A, HAPLN1,
TYK2, RGS2, ATP1A2, PTPRG, WFDC3, TMCC2, NPTX2, MCOLN1, ITPKA, TUBA4A, CRISP1, CCNB1IP1, EPHX1, CPB1, PLA2G7, FBXO2, GYS1, KLF14, TEC, TAMALIN, SCN8A, TMEM120B, GDI1, JUNB, TRIB1,
EGR2, OMG, ENTREP1, CCNO, ID3, DAPK2, NWD2, FRRS1L, DIO2, C2CD4A, SARAF, WDR90, BDNF, GSTM3, ISLR2, GDF10, HUNK, ARV1, SPINK2, BFSP2, TRIB3, FOSB, SESN2, RELT, SV2A,
COL2A1, RUNDC1, UTS2B, GLS2, SATB1, TTR, SOWAHB, GTPBP2, GPR26, KCNJ4, UNK, CASKIN1, PLD3, CYB5R1, CRTAC1, PCDH17, FOS, ABCB10, RAD23A, SPTAN1, ATP6V1B2, SRXN1, AGPAT5, TMC4, RGS13,
FSTL4, SLC7A3, NRN1, PPOX, CRYM, RNF166, PLEKHB2, TYRO3, AOX1, FAM181A, DHRS3, ADAMTS15, NRSN1, PYGO2, HERC2, KCNS1, GMIP, SPRED3, CASP3, DKK2, PDLIM3, OSBP2, SNHG3, L1CAM, GABRB1,
PCSK1, RPS6, RASIP1, ADORA1, NR4A3, RNA28S5, TENM2, RAB3B, PTPRN, TMC7, OGDH, ROBO3, SLN, SULT2B1, ENO2, HSPB8, EPHA10, DOK5, STAC, LRRC55, COLGALT1, RGS4, SPTBN2, DDIT4L, CTTN,
ST8SIA5, PRMT8, GDF15, FOSL2, CACNA1A, ARIH2, SCG2, DCTN5, C2CD4B, NSMF, COX6A2, RPS6KA2, ADCY5, POPDC3, FRMPD3, OSTN, CPT1C, MAFF, BLNK, SLC22A17, DDB1, CSRNP1, PCDH20, DDN, RPS4XP3,
LRP1, ATP6AP1, SORD, SLC6A17, GNG4, NRIP3, FHOD3, ARID5A, GNPDA1, ENTPD6, RASGRP1, CCDC184, KCNA1, ACAN, CRHBP, MTMR7, CARTPT, TENT5A, PYGB, NPAS4, SLC26A4, CCL19, PCCA, TMEM121B, NDRG4,
DDX3Y, PLXND1, NRP1, GREM2, ADGRA1, KBTBD11, FIBIN, HSPA1B, POFUT3
